Organism: Homo sapiens
Source: Harmonizome dataset LINCS L1000 CMAP Signatures of Differentially Expressed Genes for Small Molecules
Set type: small molecule perturbation
Association: gene-small molecule associations by differential expression of gene following small molecule perturbation
Measurement: gene expression by L1000 assay

Increased expression (26):
PFKFB3, 1060P11.3, PRF1, HSPA1A, ACSL1, TCN1, HPGD, ENPP2, PIK3R1, HMOX1, CRYAB, MEOX2, RAD51C, MKNK1, SLC15A2, HERPUD1, EIF4B, ADAMTS5, CD14, HOXB2, GRIA2, ALDH1A1, NAMPT, NDRG2, HLA-DQA1,
MBP

Decreased expression (16):
- ADIRF (adipogenesis regulatory factor)
- MPZL2 (myelin protein zero like 2)
- TUSC3 (tumor suppressor candidate 3)
- SDC1 (syndecan 1)
- FZD6 (frizzled class receptor 6)
- IGF1R (insulin like growth factor 1 receptor)
- HSD17B11 (hydroxysteroid 17-beta dehydrogenase 11)
- ATF3 (activating transcription factor 3)
- MICAL2 (microtubule associated monooxygenase, calponin and LIM domain containing 2)
- TM4SF1 (transmembrane 4 L six family member 1)
- DKK3 (dickkopf Wnt signaling pathway inhibitor 3)
- CCNE2 (cyclin E2)
- THBD (thrombomodulin)
- ASS1 (argininosuccinate synthase 1)
- CADM1 (cell adhesion molecule 1)
- ALB (albumin)

Gene set: BRD-K81592585_DM-55-3 BRD-K81592585_A375_6.0_h_10.0_um
